Gene list: CRCGN012_HEPG2_24H:D04
Species: Homo sapiens
Database: Harmonizome dataset Carcinogenome Chemical Perturbation Carcinogenicity Signatures
Description: 3-chloro-4-(dichloromethyl)-5-hydroxy-2(5h)-furanone 5.13 um perturbation at 24 h in HEPG2 (Carcinogenome)
Set type: small molecule perturbation
Association: gene-small molecule perturbation associations by differential expression of gene following small molecule perturbation
Measurement: gene expression by L1000 assay

Increased expression (22):
- NUDT9 (nudix hydrolase 9)
- LAGE3 (L antigen family member 3)
- ABCC5 (ATP binding cassette subfamily C member 5)
- CHMP6 (charged multivesicular body protein 6)
- P4HTM (prolyl 4-hydroxylase, transmembrane)
- PRR15L (proline rich 15 like)
- CSK (C-terminal Src kinase)
- ATP11B (ATPase phospholipid transporting 11B (putative))
- ETS1 (ETS proto-oncogene 1, transcription factor)
- NFATC4 (nuclear factor of activated T cells 4)
- SPTAN1 (spectrin alpha, non-erythrocytic 1)
- DYRK3 (dual specificity tyrosine phosphorylation regulated kinase 3)
- TIAM1 (TIAM Rac1 associated GEF 1)
- LCN2 (lipocalin 2)
- RPL39L (ribosomal protein L39 like)
- CLPX (caseinolytic mitochondrial matrix peptidase chaperone subunit X)
- ANO1 (anoctamin 1)
- PCNA (proliferating cell nuclear antigen)
- HERC6 (HECT and RLD domain containing E3 ubiquitin protein ligase family member 6)
- DNMT3A (DNA methyltransferase 3 alpha)
- DRAP1 (DR1 associated protein 1)
- AHCTF1 (AT-hook containing transcription factor 1)

Decreased expression (10):
CASP7, OXA1L, LDHD, EIF5, SCAND1, MAPK13, TM9SF3, FASTKD5, YTHDF1, RALA
